Organism: Homo sapiens
Source: Enrichr library HDSigDB Human 2021
Set type: gene signatures collected for Huntington's disease research
Resource: https://www.hdinhd.org/

Genes (712):
WFS1 CPT1C FAM184A GIPC1 FBXO44 DBNDD1 BEX3 LTB4R ADGRL1 PLEKHA5 POU2F1 SPON1 TM7SF2 RFX2 FBXO32 ANO8 NTN5 MYO1C ABCA7 TSPYL2 FYCO1 PCNX2 RAB33A NEDD4L ADAMTS6
FOXD2 TENT5C MARCKSL1 TMEM71 MT3 PLTP ZNF821 CYP4F22 SP140L ZNF518B SYTL3 P2RX1 GSE1 RNF24 CDR2L FOXP4 ELAPOR1 SLC68A1 H4C9 HOXB7 RPL39L MAP4K2 SLC26A6 VCL ACTA2
BMERB1 ALS2CL GZMA RASGEF1A PRR7 ANG DUSP14 SPRY1 CKB SOX8 CLIC5 H4C4 H1-2 COL6A1 GLO1 VWF ATP6V1E2 WNT10B MAMLD1 CCNB1IP1 PLEKHG2 PMEPA1 PDZD7 TRNP1 GDPD3
SYNGR1 RCOR3 OTUD5 LAYN CLDND2 STAT4 FBXO34 PSRC1 COX19 N4BP2L2 PPP1R13L TPST1 ZBTB20 MTARC1 FAM241B FERMT2 ID2 CDS1 SHISA2 SERPINI1 TCEA2 SELENOM EFHD1 STING1 MTMR11
ADM2 NT5C3B ASNS RAB3C MAP3K6 ZNF827 HSD17B6 ASPRV1 COL7A1 RPL37 TCEAL5 ZNF580 TMT1B SORT1 RIMS3 CLDN7 MAP7 H1-10 AMDHD1 SP140 ZNF541 SH3BGRL2 GPAT3 TEAD2 LILRB1
LPIN1 MORC4 TJP3 NTNG2 TPTEP2-CSNK1E BAIAP2L1 YPEL3 TRIM69 FLT4 ROBO3 LRRC1 KISS1R THEM6 LILRA2 RAP1GAP CACNA1F SUCNR1 MAOA FHOD1 ZNF217 CHD9 WDR54 ANGPTL6 SYP AXIN2
ACADVL DNM1 ABCA3 ST6GALNAC6 LY9 TIPARP TBL1X REXO5 SLC29A1 PLEKHH2 CNTNAP1 PROS1 LRRC20 SIRPB1 AMZ2 CST6 FBXO2 PFKP SLCO4C1 L2HGDH TNNT1 GCHFR CAMLG PHLDB1 DNHD1
UBTD1 ZDHHC9 H3C13 SMAD3 COLQ KANK3 CDKN1C TUBG2 ARAP3 SLC25A23 LZTS3 SLC41A3 ADCY4 NLGN2 LILRA4 SLC29A2 GPX3 SOX12 PRG2 IL16 WDR33 RTN2 TBCD CAMK2N1 CLEC12A
CDK2 ENO3 CDC50B ITM2C UBQLNL SPSB1 FOXO4 BCL6 HSF4 CLYBL TNFSF9 CEP85 MRGBP ZNF281 CALY IL18R1 PRRT2 MICA MS4A6E YPEL2 COL6A2 TRIM46 AP3M2 CXXC5 ADARB1
GPRIN3 PPP1R16B CEP70 H2BC11 ZNF607 SIRPG ADAMTSL5 SLC44A1 ST6GALNAC2 SNAI3 TELO2 NRIP3 FOXO3 STPG1 FLOT1 NEIL1 POU4F1 FILIP1L SYT11 EPHB6 STRADA PIAS3 ITGB1BP2 IZUMO4 LILRA3
TMEM14A CPLX1 TCEAL3 F12 SRR SAPCD2 MYO1G RECK SLC17A7 MYL6B FEZ1 DCLRE1A DACT3 FXYD1 GPC2 SGCE CAPN11 CR2 TRIM34 H4C5 PAFAH1B3 SEL1L3 EFNA1 SPATS2 HLCS
CCR9 OCEL1 CDCA7L H2BC5 ATXN7L2 MST1 CUBN LILRA1 CAVIN1 CGN PELI2 ATP2B4 LAMA5 DYRK3 ICAM2 ANK3 LLGL1 CLDN12 ZDHHC19 PKN3 GOLGA7B CYFIP2 ROGDI MBOAT7 DENND2C
RGS11 ANKRD55 ZBTB21 TMUB1 DOCK3 CXCR6 GRIN3B RAPGEF3 LAPTM4B CCDC136 RNFT2 RNASE2 SCAMP5 MMRN1 PNMA2 BIVM SMPDL3B FANCE PHF20 NIPAL3 TMEM169 FNDC11 CNN3 GNL1 LTA4H
H4C11 VDR H4C12 ARMCX5-GPRASP2 TBL1XR1 RHOC YPEL4 AMOT GCAT SMAGP IQGAP3 SEPTIN4 SOX4 SEMA4F PMCH IRF6 TULP4 MS4A6A ILDR1 HECTD2 EMC9 PCOLCE HSD17B8 MAPRE3 BCORL1
COL6A3 CSNK1E ADGRA2 DUSP16 HCFC1R1 HAPLN4 DOK4 TBL1Y FOXA3 FGF11 LZTS1 RADX SLC25A29 GPHN FXYD2 PRKAA1 EFEMP2 GNA11 CD5 MCEMP1 STX6 TMEM121 TRIM7 KCTD17 TUT4
NR3C1 SUSD4 LILRB2 DHDH PATJ ARHGEF10 LILRB5 FSD1 CXCR4 IL3RA MYOM1 TSPAN7 ANXA1 CRIP2 PGAP3 SLC25A37 CRYGS PTCH1 CTNNAL1 DOCK9 LSMEM1 NME4 SYNGR3 RAB24 LYST
NRBP2 WNT1 NOXA1 SEMA4D TMEM200A RAB11FIP5 H4C6 ERRFI1 MEP1A KCTD21 FOXD1 NEDD4 GSPT2 COL18A1 CMTM8 NMRK1 ATP23 RHEBL1 ZNF775 QTMAN CA11 PAPLN CEP95 MST1L ARL4A
CORO6 CARD10 SYTL2 ITGA3 RNF157 ABHD8 TMEM106C ZDHHC11B FBLN5 TOB1 DLK2 TMEM52B DAPK2 SAV1 ARMCX2 NCR3 HSPA2 ODAD3 H4C14 SUSD3 PLEKHF1 EXTL2 KLRG1 ATP6V0E2 GLS2
ATP1B2 CNPY4 CDKN2C FOXC1 ISYNA1 PLEKHB1 CBX7 LILRA6 EFNA4 FAM181B MAP3K12 HTRA1 TUBB3 GPRASP2 QTGAL B4GALNT4 PPP1R13B FXYD7 ASAP3 ABCB1 RAPGEF6 PODXL2 NLRP12 MPZL1 NDRG2
REM2 MYH10 CXCR1 STARD10 ELOVL4 IFT140 H3C15 SPARC H4C8 PLXDC1 RNASE3 CTIF COL9A2 NFE2 MICB PCSK1N PLAAT3 NR2F6 PHF13 TMEM44 PPFIA3 ITGB7 ZMYND19 FGGY PDZD4
MEIS3 ENO2 UST ZFP90 CPEB3 FADS3 LRG1 IFNAR2 PMCHL1 LMBR1L CMTM4 EML4 QPCT CARD19 PRRT3 KLF12 C1RL ECRG4 ARHGAP32 ICAM5 GPR171 POMT1 DLL1 GAMT POMGNT2
ZNF526 RELL2 METRN UBAC2 UNC45A GJC2 ANKRD6 RNASE4 KATNAL1 CCND2 EEF1A2 MS4A4A RALGPS1 ABCG1 GABBR1 GTF2IRD1 FHL1 MTURN HABP4 CDCP1 TRIP10 PLAC8 DNAJC12 LTC4S NABP1
YAF2 HECW2 OVGP1 ZHX3 TCEA3 TLCD3B EPHA1 GFI1 PFKM FRMD6 MEIS3P1 P3H3 TCFL5 ACP6 SLC16A11 TMEM145 NRGN S100Z FZD3 ALDOC NKD2 SALL2 ZBTB16 PLEKHA4 UPK1A
H3C14 H4C2 ABLIM1 MFGE8 PACSIN1 DBN1 ZNF219 FAM216A H4C1 SCARF2 XPNPEP2 EIF4G3 HES6 MEX3B YJEFN3 CAPRIN2 FLYWCH1 IL18RAP MXD1 DDIT4 PRXL2A P4HA2 AHDC1 ZDHHC11 SEPTIN3
NECTIN3 SREBF1 ITK SPEG CBX2 SV2A JSRP1 L1CAM F2RL1 REEP6 TRIB3 NMB RNF144A SMARCD3 SIRT4 CD96 SLC22A17 PAM FGFRL1 FAM107B NT5DC2 DHRS13 GNG8 MS4A4E JAG2
HOOK2 RING1 STAG3 PFN2 ITGA5 CNFN LRRC23 BNIPL A4GALT CDK6 ADAMTS4 SPINK2 MESP1 CDC42EP4 PELO RALA GALR2 FGF9 PCGF2 CYP2R1 NCKAP1 TCEAL9 TSPAN9 TMEM74B CAPN12
F5 PCSK5 PWWP3A PTH2 CLIP3 LYPD3 BCL9 CLEC5A LTBP4 H4C3 PGM2L1 MAPRE2 TMEM9 DLL3 CXADR H4C15 MLPH NRM PLXNB1 MYADM PMCHL2 PTK2 RAB3IP CDK9 STX1A
BSPRY MEIS3P2 SAMD1 SOX18 NRSN2 TUBB4A MLLT11 MRPL55 NDFIP2 NRTN TRPC1 H2AJ KRT2 BAG3 SAMD14 RIMKLB MXRA7 JARID2 COL1A1 SEPTIN6 PMEL ACRBP NPAS1 FAM131B TMEM59L
ACSF2 ATP6AP1L CEP68 H4C16 RHOBTB3 ST8SIA1 ATF7IP2 TNFSF4 H4C13 SS18L1 SERPINE2 TXLNB

Gene set: Genes Up-Regulated In Genes Changed In HDACi 106 Vs Vehicle Treated Friedreich Ataxia Carrier Blood Cells GSE30933
Study: GSE30933
